Experiment: ZBTB48 KO U2OS HUMAN GSE96777 RNASEQ DOWN
Species: Homo sapiens
Database: ChEA3 benchmark signatures
Content: genes that go down after a single transcription factor is knocked out, knocked down or overexpressed (GEO study)

Genes (288):
ABL1 ACKR3 ACLY ACTG1 ACTR2 ACTR3 ADAM12 ADGRG1 ADH5 AGPS AGRN AHNAK AHNAK2 ALDOA AMOTL1 ANXA2 AP2B1 APLP2 APP ARF3 ARHGAP29 ARHGAP35 ARL6IP1 ATAD2 ATP1A1
B4GALT1 BAZ2B BHLHE40 BSG BUB1 CADM3 CALM2 CALR CANX CAPRIN1 CAVIN1 CBX3 CCN2 CCNG2 CD59 CEMIP2 CHD3 CHD4 CHD6 CLASP1 CLTC CLU CNN2 CNN3 CNTNAP1
COL11A1 COL12A1 COL1A1 COL4A1 COL4A2 COL5A1 COL5A2 COPB1 CRYAB CTNNB1 CTNND1 CTSA CTSB CTSC CTSZ CXCL14 DAG1 DCBLD1 DDX5 DHRS2 DKK3 DNAJC1 DNM1 DRD1 DST
DYNLL2 E2F7 EEF1A2 EFEMP1 EFR3A EGR1 EIF4G2 ENC1 ERGIC3 EXOC7 EXT1 FADS1 FADS2 FAM111A FAT1 FBLN1 FOS FOSL2 FOXN3 FRYL FSTL1 FTH1 GALNT2 GAPDH GASK1B
GDF11 GDI2 GJA1 GLG1 GLS2 GNB1 GPNMB GPRC5A H1-0 H3-3B HAPLN1 HDLBP HERC3 HMGB2 HMMR HNRNPA2B1 HNRNPDL HOMER2 HSP90AA1 HSP90B1 HSPA5 HUWE1 ICMT IGF1R IGF2R
INPPL1 IPO7 IRS1 ITGA3 ITGAV ITGB1 IVNS1ABP JPT1 KIRREL1 KPNA2 KRT75 KRT8 KRT81 LAMA5 LAMC1 LAMP1 LASP1 LDHA LDHB LDLRAD4 LGR4 LIMCH1 LOXL4 LRATD2 LRP6
LTBP1 MACF1 MAGED2 MAP1B MAP3K2 MAP4 MAP4K4 MARCKSL1 MATR3 MCL1 MED13 MFAP2 MGAT5 MKI67 MLEC MMP2 MMP24 MOXD1 MRC2 MT-CYB MT-ND2 MT-ND5 MYORG NAP1L1 NBR1
NCAPD2 NES NF1 NFE2L1 NFIC NID1 NRP1 NSD1 NUMA1 OLFM1 OSBPL10 P4HB PALLD PCYOX1 PDIA3 PDIA6 PLCG1 PLEC PLXNA1 PPFIBP1 PPIB PPP3CB PRCP PRICKLE2 PRKCA
PRR11 PRRC2B PTPRK PTPRN PXDN PXMP2 QSER1 RAD21 RANBP2 RCC2 RCN1 REST RGPD6 RNF150 RNF213 ROBO1 RPN2 RPS2 RRM1 RRM2 RRM2B S100A2 SACK1D SCARB2 SEMA3C
SEPTIN11 SERPINE1 SERPINE2 SERPINH1 SESN3 SETD2 SETX SGK1 SH3BP5 SH3PXD2B SLC22A5 SMIM29 SNRNP200 SOX9 SPTAN1 SRRM2 STT3B SURF4 SV2A SYNE2 SYT11 TAF15 TANC2 TAX1BP1 TCAF1
TENM2 TENM3 TFRC THBS1 THY1 TIMP2 TLN1 TMEM106C TMSB4X TNFRSF12A TOP2A TPI1 TPM1 TPM2 TRIB2 TSN TUBA1A TUBA1C TUBA4A TUBB3 TUBB4B UBA6 UBE2Z UBR5 UBTF
UGP2 USP22 USP34 VCP VMP1 WAC WLS WWC2 XPO1 YWHAZ ZBTB20 ZNF281 ZNF664
